Organism: Homo sapiens
Source: Harmonizome dataset CM4AI KOLF21J CRISPRi Gene Perturbation Atlas
Set type: gene perturbation
Association: gene-gene perturbation associations by differential expression of gene A following perturbation of gene B
Measurement: gene expression by RNA-seq

Increased expression (233):
CPSF4L, PNOC, ABCG5, TEX12, NLRP9, P2RX6, OLIG3, CCR4, ZSCAN4, GOLGA7B, LIX1, WFDC1, ROBO4, OXT, LTB4R2, GNGT2, TINAG, IFITM10, PCDHB13, IRX1, KRT27, RRAD, KCNJ9, SERPINE3, CD33,
ICAM2, SSTR1, ASCL5, MEP1A, CFHR3, CFHR2, LRRD1, NR1H4, NPFF, VTN, MYOM3, NPSR1, MICA, B3GNT8, LGALS2, CRYGN, HBZ, LGI3, PRSS36, CRX, CORO6, PTGFR, RFPL3, PRR22, ERAP2,
PBOV1, RPP30, PODN, CEP295NL, ADAD2, B3GNT3, SLC22A11, SPMAP2L, ELOVL3, FOXC2, GC, ARMCX5-GPRASP2, GATA1, KL, SYT15, CNTN6, SPATA31G1, PNLIPRP3, AVPR1B, PNMA6E, CIMAP1B, H2BC12L, LHFPL7, GARIN1A, CLXN,
CCN5, FAM237B, TLE7, LTB, DLK1, UROC1, OR9H1, OR2J1, MAL, AVPR1A, PTPRC, FOXD1, IL12RB1, IZUMO4, CXCL16, SCRT1, SOAT2, ACE2, NPIPB8, SAA1, SAA4, SASH3, TSPO2, CCR3, KLRF1,
ISM2, EGR2, UBQLN3, SERPINB10, CGB2, CLRN2, KAZALD1, PKDREJ, SLC6A12, APOC4, ACCSL, EDN1, SLC25A52, MBOAT4, TFAP2A, BRDT, MR1, NOG, ZNF703, EDN3, C2CD4B, OR2L3, PNLIP, NT5C1B, NOBOX,
PSG8, NKX6-1, NMBR, LMX1A, SFTA2, CRHBP, FCRL2, VWA7, TEKT2, KLK12, PROK1, GATA2, SST, SPEF1, ARL13A, BMX, CETP, TBPL2, IFNK, FOXG1, ANKRD1, CIDEC, ZNF648, RERGL, OR56B1,
CALML6, TECRL, PRR15L, MAPK11, ABCA10, OR51I2, CHRFAM7A, ERP27, ABCA13, ST18, MAMLD1, GPHA2, TTC31, VAV1, GATA4, GLIPR1L2, AQP4, LMAN1, LRP1, RUFY1, WFIKKN1, HMCES, CFAP144, MTMR1, USP5,
IFNAR1, NSDHL, PTPN7, ZNG1C, RBM20, TNFRSF19, RANBP2, STK11IP, ITPK1, GPR34, ARF3, NUDC, PARP12, RAB3GAP2, HYAL1, METTL17, RAB11FIP5, ANXA3, LPIN1, MED15, FCHSD1, ANGPTL6, SCT, STRC, CPD,
PEX14, TENT4A, PURG, AP5Z1, GALNT8, MYO3B, PRDM6, SPDYE6, SNX31, ATP10B, YBX3, ZNF260, TMEM120A, TADA2A, MAVS, NKX3-1, TP53I11, FKBP2, DMPK, SLBP, EXO5, IGSF9B, RBM7, ARHGAP6, USP13,
ACBD3, MFF, WDR37, MED29, MED7, BEX1, GDPD2, TICRR

Decreased expression (120):
TBXA2R, EGFL6, GMIP, LRRC10B, HAPLN1, GBX2, PLB1, GTSF1, F2RL2, DDTL, AKR7L, GRIN1, ZNF98, FGF16, ITPKA, ENTHD1, GLB1L, CYSRT1, CASP8, CD300A, THSD1, ADH1A, OR2B6, CPHXL, DAW1,
GOLGA8M, TRPC5OS, AVIL, IGIP, TAFA3, SIM1, UPK1B, CFAP299, C11orf42, INSYN2B, H2AC20, ZNF70, PRKCE, RPS21, PRR16, MAK, CLTRN, KCNJ11, LPGAT1, GRM7, STIP1, PDPK1, GPR158, SP4, INO80E,
MINDY4, PCLO, TTC39B, TMEM209, GTF2A2, PARD3B, PRUNE2, IRX3, FAM53C, CDK20, PCDHB15, SLC22A6, CALHM2, MT1E, PPP2R1A, PLXNB1, PLN, RFX4, CRYAB, ACTG2, KLF5, DHRS2, OTUD6B, UQCC1, NDUFAF3,
GADD45A, CEP120, BEGAIN, NR1D2, PDE4A, NET1, MFSD6L, LRRC8C, PRDM2, INHBE, KY, C17orf100, PTH2, KLK7, GATAD1, HCST, PSIP1, PMM2, TMEM145, CMTM7, DCUN1D3, ANKDD1B, OSBPL7, BRICD5, ELOVL5,
RUNDC3B, PMM1, ZNF416, PRODH, TBC1D10B, MGME1, TBC1D7-LOC100130357, KDM4B, KANSL1L, SLC47A1, BMP7, SPAST, LSM2, LDHA, COMMD2, ZNF28, TOMM40, SMIM18, ZNF532, DGKK

Gene set: CLDND2
claudin domain containing 2 (NCBI Entrez Gene Database, 125875)
